# AC-74-BQ48_0.1uM

Organism: Homo sapiens
Source: Harmonizome dataset NIBR DRUG-seq U2OS MoA Box Gene Expression Profiles
Set type: drug perturbation
Association: gene-drug perturbation associations by differential expression of gene following drug perturbation
Measurement: gene expression by RNA-seq

Dose=0.1uM, 4-[5-[4-(N'-benzoylcarbamimidoyl)phenoxy]pentoxy]-3-methoxy-N,N-di(propan-2-yl)benzamide, Non-Steroidal Antiinflammatory Drugs;Leukotriene BLT (LTB4) Antagonists;Leukotriene Antagonists targeting LTB4R (Novartis, 67780433)

Increased expression (1):
GAPDH

Decreased expression (1):
- RPL11 (ribosomal protein L11)

Link: https://pubchem.ncbi.nlm.nih.gov/compound/67780433
